TAK-901_NCI-H596
Homo sapiens, Harmonizome dataset Tahoe Therapeutics Tahoe 100M Perturbation Atlas

TAK-901 perturbation in NCI-H596 cell line (Tahoe Therapeutics)

Set type: drug perturbation
Association: gene-drug perturbation associations by differential expression of gene following drug perturbation
Measurement: gene expression by RNA-seq

Increased expression (44):
CXCL8 EPS8 FAT1 TPT1 ROBO2 LDHA JMJD1C ASPH PTPRK EXT1 SLC2A3 PLOD2 DSCAM BIRC6 ASH1L FOSL1 CXCL3 RPS12 INTS6 ZNF292 RPS19 RPL23 RBM39 ELF3 PDE10A
NEDD4L NIPBL GAPDH ANXA2 TAX1BP1 RPS6 RLF PARD3 TRIO NFAT5 PRRC2C HSP90AB1 TNFAIP3 NFKBIA LMO7 AGAP1 ANKHD1 LOC102724023 ERO1A

Decreased expression (44):
- EGFR (epidermal growth factor receptor)
- PDE4D (phosphodiesterase 4D)
- THSD4 (thrombospondin type 1 domain containing 4)
- FNDC3B (fibronectin type III domain containing 3B)
- LPP (LIM domain containing preferred translocation partner in lipoma)
- TMSB10 (thymosin beta 10)
- VIM (vimentin)
- KMT2C (lysine methyltransferase 2C)
- BBX (BBX high mobility group box domain containing)
- MAP4K4 (mitogen-activated protein kinase kinase kinase kinase 4)
- SAMD4A (sterile alpha motif domain containing 4A)
- PDE3A (phosphodiesterase 3A)
- SLC2A13 (solute carrier family 2 member 13)
- FN1 (fibronectin 1)
- ZC3HAV1 (zinc finger CCCH-type containing, antiviral 1)
- RIGI (RNA sensor RIG-I)
- FNDC3A (fibronectin type III domain containing 3A)
- PDLIM5 (PDZ and LIM domain 5)
- PLCB1 (phospholipase C beta 1)
- TCF12 (transcription factor 12)
- PTGS2 (prostaglandin-endoperoxide synthase 2)
- CDH13 (cadherin 13)
- IFIT2 (interferon induced protein with tetratricopeptide repeats 2)
- ARRDC3 (arrestin domain containing 3)
- HSP90AA1 (heat shock protein 90 alpha family class A member 1)
- AOPEP (aminopeptidase O (putative))
- APP (amyloid beta precursor protein)
- HNRNPU (heterogeneous nuclear ribonucleoprotein U)
- GRB10 (growth factor receptor bound protein 10)
- B2M (beta-2-microglobulin)
- PTMA (prothymosin alpha)
- ZFAND3 (zinc finger AN1-type containing 3)
- CSNK1A1 (casein kinase 1 alpha 1)
- BHLHE40 (basic helix-loop-helix family member e40)
- HIVEP2 (HIVEP zinc finger 2)
- DYRK1A (dual specificity tyrosine phosphorylation regulated kinase 1A)
- HSP90B1 (heat shock protein 90 beta family member 1)
- KLF10 (KLF transcription factor 10)
- SERPINE1 (serpin family E member 1)
- KMT2E (lysine methyltransferase 2E (inactive))
- HNRNPC (heterogeneous nuclear ribonucleoprotein C)
- CCNL1 (cyclin L1)
- TNFRSF10B (TNF receptor superfamily member 10b)
- ARIH1 (ariadne RBR E3 ubiquitin protein ligase 1)
